# ELTD1 knockdown 96h HEPG2

Organism: Homo sapiens
Source: Enrichr library L1000 Kinase and GPCR Perturbations
Set type: genes differentially expressed after knockdown, knockout, mutation or overexpression of the named gene
Resource: https://clue.io/

Up-regulated or higher (300):
AAMDC, AAR2, ABCA2, ABCB11, ABCD1, ACKR5, ACP2, ACR, ACSBG2, ACTA2, AGAP2, AIP, AKAP4, ALAD, ANKMY1, ANKRD17, AP2B1, AP5Z1, APOE, ARHGAP1, ARMCX4, ARR3, ARSD, ATF6B, ATF7,
ATP4A, ATXN10, ATXN2, BAG6, BCL2, BEX3, CACNA1I, CCDC69, CCDC70, CCIN, CCKAR, CCT6B, CD300A, CDH15, CEACAM4, CEMP1, CERS6, CES1P1, CFAP410, CLCN2, CLUH, CMTR1, CNN3, CPLX2, CPN2,
CPT1A, CRYGC, CTIF, DBH, DCAF6, DDX49, DERL2, DFFB, DHODH, DLX5, DNAH2, DNAJB12, DRD1, DTNB, DYRK1B, EFNB1, EIF2B4, ELMO1, EMX1, EPN1, ERF, ETFA, ETV6, EVX1, EXTL1,
FABP1, FAM184A, FBXL4, FBXL6, FBXL8, FCN2, FGF16, FGL1, FOS, FTH1P5, FUZ, FXYD7, GABRR2, GALNT8, GALT, GFRA3, GGTLC2, GNAI1, GOLGA8A, GOLGA8B, GP1BB, GPATCH3, GPATCH4, GPR162, GPR25,
GPR45, GRHPR, GRK1, GRPEL1, H2AC4, HCRTR1, HES2, HINFP, HLA-A, HLA-C, HOXA3, HOXA5, HOXA7, HOXD1, HRC, HUNK, IBA57, IBTK, IDI1, IDUA, IFNA17, IFNA2, IL16, IL3RA, INS,
IRF4, KBTBD4, KCNJ14, KCNJ4, KCNQ4, KCTD17, KDM4C, KISS1, KLHDC2, KRT33B, KRTAP1-1, KSR1, LAMP2, LEPR, LILRA5, LMAN1L, LOC100129648, LOC100131510, LOC100131532, LOC100287590, LOC339290, LOC399904, LOC400084, LOC79999, LRP5,
LRRC36, LTB4R, LTB4R2, LYRM2, MAFK, MAST3, MATK, MC2R, MEF2D, MGAT3, MIR600HG, MIS12, MMUT, MOCS3, MOGS, MORF4L1, MPPED1, MRPL16, MTOR, MTSS2, MYBPC3, MYL7, MYOM2, MYT1L, N4BP1,
NBR2, NCAN, NDUFV1, NEUROD2, NFKBIL1, NGF, NGLY1, NME8, NSA2, NUDT3, ONECUT2, OR1F1, OR1F2P, OR2H2, OR7E19P, OSBP, PANK4, PARD6A, PARP3, PARPBP, PDCD6, PDE6B, PDE6G, PEX16, PFKFB1,
PHOX2A, PIDD1, PIM2, PIP5K1A, PITX3, PJA1, PLAC4, POM121, PPARA, PPP1R13L, PPP1R14D, PRKCG, PTK7, QTMAN, RAB6A, RAI1, RARB, RBBP9, RBM22, RBMS3, RBP3, RPL37, RPL6, SAMD9, SARDH,
SASH3, SCFD1, SCN1A, SCNN1G, SDK2, SEMA7A, SHBG, SIKE1, SIL1, SIRT5, SLC13A4, SLC1A6, SLC6A11, SLC6A5, SMAD6, SMG7-AS1, SNAPC3, SNRNP40, SNTA1, SNTB2, SPATA1, SRRM2, ST8SIA5, SUPT7L, TAF1,
TASL, TBC1D22B, TBCD, TCOF1, TEX12, THEM6, THOC1, THPO, TK2, TMEM238L, TMPRSS5, TNFSF11, TNFSF15, TNS4, TNXB, TOMM40, TOR3A, TRMT1L, TSHZ2, TSPOAP1, TTC38, TULP1, TXLNG, TXNDC15, TXNL4B,
UGDH, UGT2B4, UTP25, VAX2, VCAM1, VDAC1, VWA1, VWA7, WNT11, WT1-AS, YPEL1, ZBP1, ZBTB7A, ZFAND3, ZFHX2, ZFP30, ZNF140, ZNF302, ZNF446, ZNF500, ZNF613, ZNF76, ZNF771, ZNF813, ZNF814

Down-regulated or lower (300):
TNR, RPS3, DDR1, ENOSF1, GNG13, RECQL4, PISD, PDS5B, PLA2G3, SLC30A5, HERC6, KDM7A, ATAD5, LINC01963, HPSE2, PA2G4, CCZ1B, NIPAL2, CAMK2G, ATP2A2, CCDC82, PAX7, QSER1, NALF1, AOC2,
EPCAM, CER1, DYM, CSPG4, GJB3, FGF13, DR1, HS2ST1, COL7A1, DNAJC22, MAP2K5, CHRNB3, HIPK2, DTNA, EPPK1, HIF3A, ACAP2, CDC14A, VPS28, POLR3B, GPR37, ADAM2, CPSF4, BBS9, NOVA1,
ZNF706, NPPC, PREX2, SUCLG2, TEF, RCBTB1, SAXO6, CEP170B, NKX2-2, CNTRL, TAB2, DENND4C, MAGEA10, PIP5K1C, OGT, IL2, KCNK15, IKBKG, ORC5, FAAP100, ATXN7L3B, TRDMT1, KLHL25, BSN, TMBIM4,
ZNF8, MGAT1, SETBP1, LINC01565, SKAP2, CDS1, ZNF484, CDK17, KLF12, RNF32, ELAVL2, ATP2B4, SFTPA2, DOCK6, UFD1, RNF41, SF3B1, DRD3, DYRK1A, EIF3J, SLC19A1, IDI2-AS1, DGKE, NT5DC2, NSUN5P2,
KPNA4, COX8A, CD1A, NAB1, PAX9, EXOSC2, PI4KA, CPSF1, OCRL, NUP85, BAIAP2L2, FPR2, MBL1P, SEL1L, GJC2, RAN, PCSK5, WDR77, RAB27A, GLRA1, IGHV5-78, HIGD1B, RPP14, NCAPG2, FAM186A,
FOXRED2, TIMELESS, PES1, CERNA1, TJP1, OR2B6, GRIA1, CD46, RECQL5, ATAT1, STK25, KLK7, TINF2, SUPT20H, H4C5, UTP18, SYT13, EXOC2, CISD1, H4C2, IMPA2, TARBP2, UCKL1, SGMS1, CUL4A,
PHF1, OVGP1, CENPA, ELOVL1, RAB27B, MKI67, TLR6, CCND1, PDE4D, ANXA2P3, YBX2, POLR2J, PRSS1, ESR1, ZNF407, DELEC1, CAPN10, RBM5, CCR4, TDRD3, NR2F1, PHTF2, FKBP15, COLGALT1, ITGAE,
NAT9, URM1, APEH, CASR, PYHIN1, KLK8, PXMP2, TBX4, FOXN1, KPNA3, TIAM1, PKP3, CSNK1E, RRH, SLC4A7, NT5DC3, TIAL1, COL4A5, CADPS, SUN1, MISP, LNPEP, FAM174B, ANKHD1, KLF3,
LETMD1, MICU1, SCUBE3, ZNF343, ACIN1, ZNF783, MGAT4C, OTUD4, POLR3G, MTMR12, RCAN3, MAGEA5P, DLGAP1, FOXL2, RBM19, KIAA0040, RCE1, CSTF1, CORO1B, MRPS18A, METTL4, TUBB2A, KAT8, RBMY2FP, ELK3,
COL1A1, MAP4K2, KRT9, RSRP1, CDK5RAP2, CLSTN2, STS, CCNT2, PPP2R2D, HUS1, H2BC3, POP7, MORC1, ZCCHC8, UBE2O, TGFBR1, FUT4, IRF3, ARHGEF5, PANX1, PLD2, MYG1, PSMD2, FXYD5, ANKS1B,
PACSIN2, SLC1A5, PDE12, SRI, PCBD1, HCRT, SALL2, KIAA1549L, MED28, NIF3L1, GGA3, CUL4B, PHLDA2, RAPSN, TMPO, MTNR1B, AGTR2, POU6F1, RPS4Y1, KCTD9, GABPB1-IT1, TLL2, IRF1, PSMB6, VSIG10,
SPRYD7, PTK6, BBS7, ST13, TRIM48, PCNP, TFEC, MAS1, ARSB, TWSG1, HERC4, HNRNPA1, NSD3, PITX1, GSAP, CAPRIN2, MRPS7, RNF24, POF1B, RHBDD3, LRP1B, TMED5, ZNF460, NACC2, NOP16
